Organism: Homo sapiens
Source: CM4AI KOLF21J CRISPRi Gene Perturbation Atlas, Harmonizome

Up-regulated genes (259):
A4GALT ABCB10 ABCC2 ACER1 ADAM22 ADAM23 ADAP1 AKR1C4 ANGPTL3 ANGPTL5 ANKS4B ARID1B ARMH2 ARSF ATL3 ATP1A4 BIRC3 BRD3 BRSK1 BTG4 BTNL8 C11orf98 C13orf46 C5orf47 C6orf58
CABP7 CAPRIN2 CATSPERH CBLN4 CCDC198 CCDC62 CCDC78 CCDC87 CD99 CDCP2 CEMP1 CFAP184 CHAD CHRNG CIBAR2 CLEC14A CLEC4G CLEC5A CNOT9 CNR2 CNTN6 COMP COQ8B CPLX3 CRACDL
CREB3L1 CREB3L3 CSAG3 CSF2RB CST1 CST11 CXCL2 CYTH3 DDX4 DEFB108B DHX32 DMRT1 DNAH2 DNTTIP2 DYDC1 EDNRB ENTPD2 ERICH6 ERV3-1 EXOC3L1 FANCC FANCD2 FCMR FOLR1 FOXC1
FOXO3B FOXQ1 FRMPD1 GABBR1 GAD1 GALNTL5 GALP GC GDF15 GIP GJB3 GJD3 GLYAT GOLM2 GPR149 GPR21 GREM1 GUCY2D H2AC19 H2BW2 H3-5 H3C13 HAUS2 HCRT HES3
HLA-C HMGCS2 HSP90AA1 HTR6 IBTK ICAM5 IFITM10 IFRD2 IGFBPL1 IL1RN IQANK1 IRF5 KASH5 KIDINS220 KLHL34 KLRK1 KNG1 KRT13 KRT17 KRTAP5-2 LAMP3 LDLRAD4 LIN54 LINC02798 LITAFD
LOC114841035 LY6G6D LY6H MAN1A1 MAPK11 MAPKAP1 MEPCE MORN5 MSANTD3 MTDH MYEOV MYF5 MYO1E NAP1L1 NCF1 NCS1 NFKBIB NKAPL NME2 NOG NR5A1 NUDT16L1 NUTM2B OPA3 OR10H1
OR2D3 OR4D9 OR52H1 OR56A3 OR6C75 OSR2 OST4 PACC1 PATE4 PCDHB2 PCDHB9 PCDHGB2 PECAM1 PFAS PGBD2 PHGR1 PI3 PIGZ PLCH2 PMIS2 PNLIPRP3 PNMA8B PRDM13 PROZ PRRX1
PRSS22 PRSS57 PSCA PSD2 PTCRA PTH PTP4A1 PTPRZ1 PXT1 QTGAL RAB17 RAB43 RBP1 RDH16 REP15 RGCC RGS21 RGSL1 RNF224 RNPEP ROPN1L SAMD15 SAMD7 SDR16C5 SDSL
SEC14L3 SERPINB10 SH2D1B SKIC8 SKOR2 SLC15A5 SLC17A8 SLC22A10 SLC25A23 SLC26A1 SLC5A7 SLC6A2 SLFN13 SMARCA5 SP7 SPDEF SPINK13 SPINK4 SPOCK2 SQOR STARD6 SVOP TAF13 TAF4B TAS2R39
TBC1D21 TBC1D3L TCF15 TECTB TEDDM1 TEX26 TEX29 TGM4 THEM4 THEM5 THSD4 THY1 TLCD2 TMEM132D TMEM229A TMEM95 TMPRSS4 TP73 TRIM37 TUBAL3 UBTD2 UGT2B17 UNC45B WFDC1 ZC3H3
ZFP37 ZMYND12 ZNF248 ZNF423 ZNF623 ZNF732 ZNF789 ZP1 ZSWIM2

Silenced gene: ACY1
